# Cell-essential genes in ES5

Organism: Homo sapiens
Source: BioGRID ORCS
Library: Human CRISPR Library v.1.1 (CRISPRn, knockout, Cas9)
Format: Pool, negative selection
Genes scored: 17995
Analysis: BAGEL
Hit criterion: Score.1 (Bayes Factor) > 0.0
Study: Behan FM (2019), PMID 30971826

Genes with a Scaled Bayesian Factor (BF) greater than 0 were identified as fitness genes (hits) for this cell line in this CRISPR screen. The modified BAGEL analysis computed gene-level BFs by the sgRNAs by averaging them instead of summing them. A 5% FDR threshold was used.

Hits (1697):
YRDC, YBX1, YARS1, WEE1, WDR33, USP17L5, UBL5, UBE2M, UBE2I, UBA52, TYMS, TUBGCP4, TUBB, TUBA1B, TOP2A, THOC2, SRSF7, SRSF3, SRSF2, SRP54, SNW1, SNRPG, SNRPF, SNRPE, SNRPD3,
SNRPA1, PRELID3B, SF3B5, SF3A3, SF1, SEH1L, RUVBL2, RRM1, RPS8, RPS7, RPS3, RPS29, RPS28, RPS23, RPS19, RPS18, RPS15A, RPS15, RPS12, RPP21, RPLP2, RPL5, RPL37A, RPL36A, RPL34,
RPL32, RPL31, RPL3, RPL27A, RPL21, RPL19, RPL18A, RPL15, RPA3, RHEB, RGPD6, RBMX, RAN, RAD51, RACGAP1, PSMB6, PSMB3, PSMA6, PSMA3, PSMA2, PRPF38A, PRPF31, PRPF19, PRMT1, PRELID1,
PPIL2, POLR2K, POLR2B, POLR2A, PMPCB, PLK4, PLK1, PHB2, PHB1, PFDN6, PCNA, PCID2, LTO1, NUP93, NPIPA5, SNU13, NEDD8, NAA50, MYC, MED11, MAD2L1, LYRM4, LUC7L3, LSM5, LSM3,
LRR1, LONP1, LCE1E, KIF23, KIF11, IARS1, HSCB, H2BC15, H2BC7, H2BC3, GPX4, GPN2, RACK1, GGPS1, FLI1, FAM86B1, EWSR1, ERH, EIF4A3, EIF1AX, EEF1A1, DHFR, DHDDS, DDX56, DAD1,
CSE1L, CPSF3, CKAP5, CDK1, CDC27, CCNK, SPOUT1, BIRC5, BCL2L2-PABPN1, AURKB, ATP6V1A, ATP6V0C, ATP2A2, ARIH1, ADSL, ACTL6A, ABCE1, SF3B3, RCC1, POLR3B, FPGS, ESPL1, SARS1, EIF3D, WDR74,
SPC25, RPL23, MFN2, DDX19A, ANAPC10, ERCC3, SRBD1, NCAPG, DBR1, HNRNPK, XRCC6, FNTB, RPL24, CDC7, ATP6V0D1, RPL11, PSMG4, EEF2, SF3B6, LSM7, COPB2, EIF3A, PSMA7, TTC1, PRPF8,
CHMP4B, POLD1, GTPBP4, GINS2, SPC24, PKMYT1, NOP58, DTL, CRNKL1, ARL2, STAG1, POLR2C, ORC6, EIF6, OGT, LIG1, RPL8, ARMC7, CENPM, WDHD1, RPL13, GUK1, DARS1, FAAP24, DKC1,
EFTUD2, RPL30, MCL1, KIN, XAB2, RTF2, POLR1F, NARS1, SRP19, NMNAT1, RPL17, GAPDH, SF3B1, MMS19, VMP1, PGAM4, ECD, CARS1, PUF60, RPL36, UPF2, TTC27, PPWD1, SNRPD1, SMU1,
COPB1, GPKOW, NAA15, YJU2, NELFCD, SOD2, RRN3, NCBP1, ABCB7, NAT10, PSMC4, VPS25, LSM2, CCND1, PAK1IP1, GTF2A2, RPLP1, NUBP1, TRIAP1, NOP16, EIF3B, H2AZ1, VRK1, RPL26, OGDH,
DHX9, NAA38, SF3B2, SAMM50, PSMD11, EIF2B2, SLC38A2, EIF5A, PSMC3, GTF2E2, MTHFD1, RPSA, TBC1D3F, CUL3, SMC4, NDUFC2-KCTD14, TRMT112, MED20, POLR3A, PRAMEF6, CHMP2A, PGAM1, PAFAH1B1, HSPA9, SACM1L,
ACTR10, PCBP1, H2AC14, INCENP, IPO11, PMF1-BGLAP, RPS11, VCY, PRAMEF5, NEDD1, MARS1, IGF1R, TINF2, NAMPT, NPLOC4, HAUS1, TSG101, RANGAP1, PSMA1, PDCD6IP, DHX37, CDK11A, TUBGCP3, PSMB5, DYNLRB1,
NOP56, TIMM13, SUPT16H, HUS1, INTS11, FANCM, NRF1, TRNT1, CTDP1, PSMB4, TONSL, POLR2F, DYNC1I2, CCT6A, MAK16, CLP1, IGBP1, RPL7, ELP4, NUP155, UFD1, NUP88, LAS1L, GMPS, SMC1A,
MAD2L2, HAUS5, PPP4C, AARS1, OSGEP, ALG1L1P, RPS21, ALG2, HNRNPL, MAT2A, CIAO3, POP5, VCP, CHEK1, THOC3, NCBP2, CDC16, SAE1, RBX1, RPF2, ACIN1, RPS20, AAMP, SDE2, TOP3A,
LSM4, DDX21, ZNHIT2, RPP38, CCT3, NIFK, TTI1, RCL1, RPS24, DTYMK, DNAJC9, RPS5, NRDE2, CIAO2B, SNAPC3, WDR43, CDC23, EIF4A1, MED6, PMPCA, DUT, DDX54, NCAPD2, EXOSC6, U2SURP,
ISCU, RPS16, HCFC1, ARFRP1, MARCHF5, U2AF1, EIF3F, MFAP1, XRCC5, VPS28, QARS1, MDN1, FARSB, TCP1, WDR18, UTP4, INTS4, COG3, BUB3, ELL, NUTF2, U2AF2, USP39, GINS1, TANGO6,
CPSF2, SEC13, WDR75, LETM1, SOD1, SNRNP25, CSNK2B, TRAPPC1, SART3, HEATR1, TSR2, CIAO1, CDK4, RPL10A, RFC5, FAU, TUBGCP2, TPX2, ATP6V1C1, RAE1, WDR24, COPS2, ELOB, CSNK1A1, EIF2B5,
CDIN1, EIF2B4, FDX2, DPH3, HAUS4, DLST, UBE2N, EXOSC9, CDC20, SNRNP200, CCT8, TSLIG1, NIP7, XRN2, PRPF38B, DHX15, INTS9, CHAF1B, MCM3AP, RBM17, MED14, SNAPC4, TUBG1, NAPA, MED4,
POLE, EIF1, BCL2L1, FECH, CNOT3, PRPF40A, GNB1L, RFC3, VARS1, EPRS1, RNF168, COPA, COPS5, CSTF3, SUPT5H, CDC123, RPA1, PRC1, DDX39B, POLR2I, GTF2B, WDR12, HAUS7, GSPT1, PAM16,
DDX49, TUT1, RPS9, PDPK1, RBM14, RNMT, RABGGTB, PWP2, PSMD14, PSMC6, PPP1CB, OIP5, NUDT21, IMP3, DDX10, CTNNBL1, ADSS2, WDR82, WARS1, TXNL4A, TOMM22, IRS2, GABPB1, RFC4, TIMM10,
RASA4, BRF2, RPL18, MRPS21, DDX11, PSMB1, PSMD2, HTATSF1, EIF3J, LARS1, SPDL1, ALG11, SNF8, CENPX, UXT, USPL1, PLRG1, SPCS3, CDK9, THOC5, MTREX, PTPMT1, HSP90B1, PRPF4, CDC5L,
NUP133, GTF3C5, NELFB, MIOS, GNL3, EIF3I, PSMA5, MCM2, CTCF, SNRPB, TIMM23, DYNC1H1, MYBBP1A, POLR3C, GLRX3, SKP1, KARS1, DDX18, MED27, TRAPPC3, MED30, EIF3G, SNRPD2, RTCB, ATR,
DDX47, NUP160, ARCN1, RBMXL1, RRP12, MED22, ARGLU1, CCNA2, GET3, CENPN, POLR2E, RBBP5, SUPT6H, MCM5, SSRP1, CHMP6, CDC45, ATP6AP2, DHX33, SBDS, ANKLE2, GMPPB, TNPO3, NSF, ELP1,
VDAC1, MED31, RRM2, SNRNP70, PSMD6, CDT1, RPS14, PSMG3, MED28, SDHC, RBBP6, SAP18, NOL6, ABT1, PSMD3, ACTR2, TIMM44, HAUS3, SYMPK, ANAPC1, XRN1, ATP13A1, NOC4L, BRIX1, TICRR,
MIS12, RPS13, BUD23, KRR1, ZNG1C, XRCC2, CENPW, POLR2L, UBA2, RPL4, POLE2, H2BC9, ATP6V1E1, SRPRA, MTOR, POP1, BYSL, KAT8, PKM, CDC73, RPL12, AMD1, MVD, POLR2H, CCNL1,
HNRNPH1, ZNF407, HJURP, PPP1R7, ERCC2, TRPM7, TBCD, NAPG, MAX, SEC61G, SF3A2, UPF1, TERF1, NUDC, DHX16, RAD1, TRAPPC11, ELOC, DNAJA3, POLA2, MBTPS2, TRAPPC8, RPL6, SMC2, CWC22,
UTP20, POP4, H2BC4, RPS4X, PRIM1, AP2M1, AP2S1, BRF1, POLR1B, METTL16, EIF2S3, RPS10, URI1, POLR1C, PITRM1, DCTN6, DENR, ATP6V1B2, CRCP, SRSF1, SEPHS2, RPL23A, TP53RK, PNN, TUBGCP6,
COPS8, SYS1, TIMM9, SLC25A3, KPNB1, BRD2, FIP1L1, PSMD13, HMGA1, NSL1, CENPK, NCAPH, FAM50A, NUS1, SKIC8, PABPN1, H3C13, UBTF, TAF1, USP5, MZT1, NUF2, RIOK2, BTAF1, ALDOA,
NOLC1, EXOSC4, FBXW11, ATIC, DNMT1, UBB, PIK3CA, THAP3, SUPV3L1, NAA20, SF3B4, PSMB2, HINFP, MASTL, COPE, CDC37, YAE1, GARS1, FARSA, TARDBP, SNAPC5, GPN1, CCDC6, FCF1, TRRAP,
WDR36, RPTOR, SNAPC2, LCE2A, SUCLA2, CCT7, RSL1D1, PPIL4, SLC35B1, CLTC, MMS22L, PSTK, WDR70, ZNF335, ATP6AP1, DIMT1, UTP25, RPL27, RPL28, RPL38, EAPP, RPA2, CEP55, DDB1, ING3,
RBM22, NUFIP1, TUBA1C, CMPK1, AQR, TFRC, ANAPC4, CINP, BANF1, GTF2E1, MCTS1, KRTAP4-11, TARS1, DCTN4, NUP98, SSU72, ZPR1, PSMC1, ILF3, PELO, DDOST, SIN3A, TXN, WDR48, SNAPC1,
TLK2, PPIL1, RHOQ, SRSF11, IDI1, HNRNPU, PMF1, RPL7A, TOP1, RFC2, RBM25, DCTN5, VPS18, PSMB7, NOL7, NOC2L, RNPS1, CTU1, UTP15, MLST8, PFDN2, ALYREF, EXOSC3, RPL22, TFIP11,
THG1L, DDX59, SF3A1, BCAS2, POTEM, KRTAP5-10, NPM1, NELFA, H2AC16, RPS6, NHP2, H2BC13, DHFR2, POLA1, ATL2, ETF1, COX7B, BMS1, XRCC3, WBP11, SKA1, PPP1R12A, RIOK1, RPL13A, IPO13,
UBR5, ELP5, NOL10, GET4, SCFD1, RINT1, CCT5, ELAC2, TAF10, TAF1B, TPR, MOCS3, RPIA, CHCHD4, WDR77, 729574, RPLP0, TOMM40, UQCRFS1, VCX2, RAD17, NIPBL, CAPZB, GRPEL1, DYNLL1,
CSNK2A1, NOB1, LSM6, RNGTT, NUCLEOLIN, DDX51, GFPT1, UBE2T, RRP9, LSM11, LCE1F, SNRNP27, ATP5F1A, ELOF1, CLNS1A, DDX20, HNRNPC, CENPA, KRTAP5-6, CPSF1, RICTOR, SETD1A, TELO2, PDCD7, POLD2,
ANAPC5, KANSL2, RPL14, DONSON, TRAPPC5, H2AC15, NMD3, NAA10, LIN52, UTP6, EXOSC2, CUL2, IPPK, SMC6, AHCTF1, ISY1, TIMELESS, NUMA1, FAM32A, CENPC, PISD, PRPF3, GBF1, HYPK, TMA16,
NOP14, RPAP1, NUP43, NSA2, KIF14, EIF2S1, PIM3, OSTC, REV3L, AFG2A, TTI2, WDR3, NDUFAB1, UTP18, TRAIP, NUP214, POLR2D, RAD51B, PSMA4, BCLAF1, PNO1, URM1, RABGGTA, RAD21, CTU2,
RPS2, RBBP4, LAMTOR3, LSG1, CCNH, INTS2, HAUS6, SDAD1, GRWD1, ZFC3H1, LCE1A, MED17, PHF5A, PES1, RABL2A, VCX, FURIN, UBE2NL, DGCR8, NVL, PCBP2, CFAP298, PGK1, POTEJ, NDUFB3,
ELP3, CHERP, HMGCS1, MED9, IGF2BP1, RRP7A, RPL7L1, MEPCE, ABRAXAS1, WDR59, GTF2H1, ATP1A1, NDOR1, STX5, PDRG1, SMARCB1, WDR55, PDCD11, MCM3, INTS8, BANP, NOL9, RNF20, EEF1B2, DNAJC19,
PPP1R15B, EIF3M, RAD9A, DAXX, CDC42, DDX41, KRTAP5-11, WDR5, UBA1, GPN3, EIF3H, GTF2H2C, ABCF1, HARS1, DDX27, GTF3A, RPP14, BRD4, ZNF574, PHAX, PSMD12, THOC7, PNPT1, BRCA2, CDK7,
GEMIN5, EXOSC8, RPF1, PRPF6, BCL2, POLR2G, AFG2B, DPY30, WDR46, FCGR1BP, HAUS2, TTK, RBM8A, GINS4, RBMX2, TBCA, FEN1, PPP1R2, FTSJ3, CDC26, VMA12, TSR1, POLD3, KBTBD2, PABPC1,
TRIM49D1, ARF6, ATXN10, CENPL, KRT86, CSTF1, RPE, ATRIP, FBL, ACTR6, ELP2, TAF1C, POLR3F, MCM10, IREB2, HSPE1, NLE1, DNAJC11, RNPC3, PELP1, POMP, IFITM3, POLR3K, CCT2, GTF3C1,
NBAS, COX17, YKT6, GTF3C2, RAMAC, SUB1, GOT2, SGO1, MED7, NUBP2, NDUFB9, EXOSC5, PSMD7, STX18, SFPQ, TAF8, PRPF39, YWHAE, TXNL4B, ZCCHC9, GNL3L, DNLZ, GABPA, AFG3L2, SRCAP,
NOPCHAP1, AIFM1, PSMC2, HS6ST1, NPAT, INTS1, GNG5, SRRT, SNRNP35, CACTIN, KIF4A, GTF2H3, VHL, UROD, KANSL3, VIRMA, TUBGCP5, GGTLC2, NMT1, PPP1R10, NOP2, NGDN, SRFBP1, NOL12, GTF2A1,
H2AC17, FNTA, COG1, COPZ1, EXOSC7, RRP1, RPS27A, NOL8, ANAPC2, SLC25A38, NXF1, KRTAP9-4, KNL1, PFAS, INTS3, BUD31, USE1, THOC1, RFK, MCM6, TOMM20, ZBTB11, FXN, TOMM70, ATP5MG,
COG8, ATMIN, CENPE, ATP6V1H, CFL1, RPL35, SPCS2, SAFB, USP1, CRCT1, SUGP1, RMP64, MCRS1, CHKA, EIF3CL, GTF2IRD2B, WDR25, FSAF1, MPHOSPH10, INTS7, FDXR, TAF5, MT1E, FBXO42, EIF2B3,
GINS3, YTHDC1, BCCIP, SAP30BP, RFT1, AVPR1A, SS18L2, NKAP, ZBTB2, SYF2, PCF11, YJU2B, SRRM1, UBAP2L, SMC5, CDIPT, PWP1, H2BC11, TPI1, ESS2, EP400, TAF2, SUCLG1, ECT2, AURKA,
SSX2, WTAP, EIF5, CPOX, H2AC6, RTEL1, HAUS8, SLBP, RNF8, STUB1, KRTAP4-2, MBTPS1, NDE1, RFWD3, UBE2L3, NAE1, UTP14A, ZNF207, LAGE3, POLR1A, MIS18A, TIMM22, CHAF1A, RAD51D, PRPF18,
NAA35, KNTC1, DNAJC17, KRTAP5-1, ATP6V1F, NDUFA6, HMGCR, RPAIN, WDR83, POP7, CAD, PREB, BMP8B, MBTD1, UPK3BL1, GPS1, TIPIN, RPS19BP1, LCE2C, SPDYE1, LCE2D, KRTAP4-8, ZNG1A, TOPBP1, ERGIC2,
GLRX5, SLC39A7, PRMT5, PSMD1, NOP10, AATF, THAP5, BOP1, EXOC3, GPI, PPP4R2, PIK3C3, EIF5AL1, ATP6V0B, MED19, MRGBP, ISG20L2, PPRC1, LENG8, SEM1, RNF113A, ALG14, DDX24, RRP15, H3-4,
EIF4B, H2BC6, WDR7, DMAP1, SMARCA5, YY1, ATRX, PCYT1A, MAPRE1, OSBP, G6PD, PLGLB2, TRAPPC2, CDCA8, VPS29, PHF12, ASH2L, H3C14, MRPL17, TRIP13, MAGEA2, EIF2S2, RGPD2, CIT, NDUFB4,
CLASRP, SSB, ZNF431, CFAP20, DDX46, TTC4, SNRPC, PPAT, H2AC12, SUGT1, POLE3, FBXO5, COQ4, IPO7, GTF2I, XPO1, MRPL45, ARID2, SEC61B, UMPS, RMP24, H2BC8, CMTR1, ARPP19, YPEL5,
USP37, KDM8, POTEI, KCNH2, DCP2, CDCA2, HK2, RNF145, SMG6, EFL1, CDC6, KRTAP10-4, ACTR3C, FAM86C1P, CDC40, AHCYL1, DHX38, RRS1, TAF7, SRP68, NDC80, TRNAU1AP, DSCC1, PA2G4, NUP50,
RBM39, MNAT1, MED21, UBA6, RBM19, TMEM258, BCL11B, SBNO1, BAZ1B, ABCA4, MAPKAP1, NELFE, GTF3C3, DUXA, NUP62, AHCY, EFR3A, MAD2L1BP, ATP6V1D, FANCF, DNAJC8, THAP1, RPAP3, AKIRIN2, TCOF1,
GGTLC1, STN1, BORA, RAC1, MYBL2, SACK1D, GTF2F1, YWHAZ, GATAD1, MVK, TAF6, RAD51C, POLR3E, PDSS1, ISCA2, NUP205, YME1L1, UBE2D3, FANCL, MTBP, DDX55, COG7, VPS13D, POTEG, DDX6,
SRSF10, TSEN34, PRP4K, FANCI, ERCC6-PGBD3, DNAJA1, DSN1, TPRKB, STT3A, SENP6, ANAPC11, ZNF285, DNAAF10, STEEP1, SMARCA4, NAA30, RPL35A, WDR1, EIF3K, TXNRD1, SLC2A1, KAT5, EGR2, NUDCD3, FAM91A1,
MED10, GEMIN7, ATP6V1G1, CEBPZ, CDC25A, DSCR4, IMP4, METTL5, CHMP3, CD86, ZMAT5, MTRR, RTF1, RSL24D1, ORC1, NUP54, LTF, MIS18BP1, NHLRC2, EIF4G1, MRPS10, MRPL37, CCNB1, CCNC, PIN4,
MRPL35, CDK2, POU5F1, VPS16, NOTCH2NLA, ATP5F1C, UTP23, OTOP1, EIF3E, ATP5F1D, RRAGA, MRPL34, NDUFS2, DPPA3, AP1S2, URB1, H2BC26, DHX8, AIRIM, TMA7, CENPI, INTS12, TSEN2, ALOX5, FERMT2,
NSMCE4A, IARS2, MARS2, SRP9, ITPK1, CPD, SMG7, RPP30, SEC16A, SKAP2, MRTO4, TAF1A, ANLN, MAU2, RPL37, MRPL43, EIF4E, GPR34, MED1, DBF4, GFER, SPAG5, SASS6, FANCD2, RTTN,
MST1, ZC3H13, NCF1, OXA1L, SNAPIN, CHMP5, TTF2, AGAP6, GCSH, MORF4L1, HSPA8, NAF1, PAPOLA, ZBTB35, DDX52, TRMT5, ASIC1, SMNDC1, NFS1, KRTAP9-6, OPA1, POLR1D, ATP5PD, ATP5F1B, TMEM183A,
RARS1, TRMT6, DEFB128, LENG1, BUB1, TAF13, CNOT1, CRKL, SMG1, MTIF2, ARPC3, FANCA, NUDT4, RBM42, DAP3, NOX5, RER1, BARD1, HNRNPA1, UNC50, NUP153, RANBP1, KANSL1, IGLON5, BTF3,
BACC1, ADCK2, DRD5, CELSR2, COX6B1, SUDS3, BAP1, ORC3, UROS, DPAGT1, EHMT2, TMEM167A, NDUFA13, NRBF2, REPS1, LSM12, MICOS13, SVBP, MCM4, NOC3L, FIBCD1, CNTN1, PYROXD1, PFN1, SNAP23,
CCDC59, ITGB7, ZBED11, SMCHD1, AJM1, GOLT1B, SMG5, CNPY2, NDUFC2, EIF3C, DR1, VPS72, ARL1, MRE11, NRBP1, SLU7, MYO1G, RPP40, CCT4, H2AC7, ZNF710, NDUFB7, KRT8, DGCR6, ILF2,
CDK12, CDCA5, SMARCE1, FANCC, H2AJ, ICE1, DCTN2, METTL14, SCYL3, TMEM11, CHTF8, ZNF830, HGS, SELENOW, RANBP2, SAR1A, MED26, KCNJ9, POT1, GPR61, DDX1, GAGE12H, MEPE, KRTAP4-7, LTV1,
HYOU1, MAGOH, MMGT1, IMMT, TBCB, KIFBP, FNBP4, NUP35, INO80, DIS3, SYT15, EXOC7, COBLL1, PRDX3, ISCA1, CWC25, DHX40, STRADB, ZNHIT3, FBXO11, SUPT4H1, PDC, ZNHIT6, RBM48, TFAM,
GOLGA8R, CDAN1, SDHB, GTF2F2, COX7C, LIAS, EXOC5, MCM7, VMA22, SRF, ICAM5, HIGD2A, KCMF1, GTF2IRD2, ACLY, ATP5MGL, GOSR2, HLA-B, NR2C2AP, CHORDC1, THOC6, BAK1, CCDC12, FOXM1, ARPC2,
COG4, REST, NSMCE3, ERVW-1, MRPS17, PRDM10, A1CF, TBL3, PDCL, KTI12, L3MBTL3, COXFA4, GEMIN4, MED18, ACSL4, STIL, CHD4, VCF2, SLC25A41, CLPB, MRPS34, FAM25A, XCL1, CIP2A, AP1G1,
PTP4A2, ITGAV, TACC3, SDHD, NFRKB, LARP4, NT5C3A, EIF1AY, PZP, EXOC1, SLC39A10, CST4, AMY1B, ARL2BP, RHBDF1, TFB2M, UBE2V1, SNRPA, RSPH9, CXXC1, EPC1, PCDHGA1

Cells: ES5 (Ewing's Sarcoma Cell Line)
Setup: Timecourse, 14 Days
Phenotype: cell proliferation
